# LY294002

Organism: Mus musculus
Source: PTMsigDB
Category: sites that change under a treatment, curated by PhosphoSitePlus

Proteins with sites that go down (4):
- Gsk3b (glycogen synthase kinase 3 beta): S9 down; PMID 17971449, 19223464, 26060331
- Rps6kb1 (ribosomal protein S6 kinase B1): T412 down; PMID 17141160, 15781656
- Grb10 (growth factor receptor bound protein 10): S503 down; PMID 21659605, 26060331
- Akt1 (Akt serine/threonine kinase 1): S473 down; T308 down; PMID 16950125, 16051150, 11994454, 15505117, 14522959, 12032135 and 5 more
